Mouse Indirect Pathway Spiny Projection Neuron Markers PMID30811995
Mus musculus, Enrichr library HDSigDB Mouse 2021

Study: PMID:30811995
Set type: gene signatures collected for Huntington's disease research
Resource: https://www.hdinhd.org/

Genes (588):
Tpbg, Sfmbt2, Hsp90ab1, Pde1b, Pgam2, Sfrp1, Sec22c, Ttc12, Pcdh17, Trmt10a, Itgad, Shisa2, Dynlt2b, Adamts3, Pnck, Tbc1d8, Flywch2, Npas2, Wdfy1, Zswim6, Snca, Klc1, Prpf38a, Cacng5, Rnf187,
Nalcn, Gpr45, Hagh, Usp42, Gzf1, Grm4, Gnl3, Rnd2, Ddt, Rwdd1, Sh3bgrl3, Rasd2, Eif3h, Atp10d, Rala, Mrpl4, Prim1, Obscn, Pex10, Inpp5f, Vdr, Glrx3, Pnpla1, Gad1, Bmerb1,
Cpne5, Vma12, Dus2, Smarcd1, Itgb1bp1, Rpl31, Zfhx2, Egr1, Nova1, Smim8, Lrrc49, Sgip1, N4bp1, Dedd, Ndufa11, Ash1l, Mrpl32, Mamdc2, Zcchc14, Tmem107, Sstr5, Isyna1, Umad1, Vti1a, Unc5a,
Rprml, Fig4, Pogz, Trim28, Pde4b, Cap2, Pou3f4, Flrt2, Lyrm1, Lypd1, Tpd52, Rgs2, St8sia2, Pif1, Ywhaz, Lzts3, Cuedc2, Ccdc6, Itgbl1, Nr3c2, Srxn1, Dennd1a, Uspl1, Alad, Col6a1,
Rbfox1, Tenm2, Pura, Ccnk, Mrps18c, Cx3cl1, Spata13, Meis3, Kcnq5, Lin7a, Pknox2, Tiam1, Polr1h, Ddx50, Gtpbp6, Trib2, Ndufb6, Peli1, Slc25a25, Fndc9, Pofut2, Cox18, Polr2g, Tshz1, Gpr12,
Ndufb4, Spata2l, Utp3, Wdr33, Bloc1s6, Dennd10, Lrrc9, Sars2, Syt6, Cdk2ap2, Usp45, Dctn3, Arg2, Mllt11, Pim2, Mctp1, Kcnh1, Xpr1, Mrpl49, Zc3h12c, Tmem41a, Ccdc92, Rbmx2, Ndufaf8, Phlda1,
Scn3b, Rpgrip1l, Irak1bp1, Lrrn3, Maco1, Pcdhb2, Ppp1r7, Chchd1, Drd2, Rrs1, Abcg4, Strap, Gtf2h3, Kcna4, Jun, Pecr, Kazn, Cdo1, Npsr1, Rab23, Creb3l1, Plvap, Casz1, Tsc22d1, Pcdhb15,
Nipsnap1, Cyp46a1, Rtl6, C2cd2l, Agap3, Cntn6, Nsg1, Khdc4, Gpr149, Onecut2, Picalm, Foxg1, Plcxd1, Mapre2, Ankrd34b, Bcl6, Zbtb20, Camk2b, Uty, Leo1, Wdr17, Tlnrd1, Fntb, Gnal, Sox18,
Cmc1, Maml3, Usp11, Acd, Slitrk3, Tmem138, Psmc3ip, Gabra2, Syndig1, Nip7, Rreb1, Gpr83, Hipk1, Bola3, Clvs1, L3hypdh, Brd3, Atp6ap1l, Uba5, Ccdc92b, Sema3f, Mrps9, Fbxo42, Vgf, Prpf31,
Rab3ip, Sde2, Cldn23, Akap5, Pnpo, Adpgk, Rfx3, Mark1, Pds5b, Bex6, Sh3bp1, Axin1, Foxp1, Tyw5, Gnl1, Arhgap6, Gmnn, Stn1, Shank3, Triqk, Tpgs1, Prss56, Sec24d, Mrtfa, Rfesd,
Rps6ka6, Per1, Ptprf, Cxxc4, Cdh23, Sumo3, Peg3, Pltp, Znrd2, Tex10, Elapor2, Prdx3, Chpf2, Lrp10, Marchf4, Dnajb4, Med7, Mrpl54, Kdm6b, Shoc2, Sf3b4, Arnt2, Vstm5, Slc2a12, Strip2,
Myh6, Syn2, Apoc1, Atp6v1g2, Kcnh2, Rdh10, Celf3, Slit3, Sigmar1, Krt10, Maip1, Tmprss4, Uqcrb, Dtnbp1, Arhgef3, Slitrk6, Abhd1, Arvcf, Cnksr2, Psma4, Dcun1d5, Hes5, Mpp1, Zmynd12, Nnt,
Kctd1, Rnpep, Syndig1l, Oprm1, Me3, Rbm43, Pdxk, Hebp1, Pitpnm2, Runx1t1, Hrh3, Arl6ip4, Foxo6, E2f5, Camk1g, Rbp4, Samtor, Fndc1, Trpt1, Ssbp4, Timm9, Srm, Sycp1, Psip1, Rnf8,
Lonrf2, Lmo4, Eya1, Rbm24, Mmp15, Cpne8, Srsf9, Arpc5, Psmg2, Sfxn4, Mdh2, Dnajc2, Hspa1b, Dsp, Rgs14, Flrt3, F2r, Ube2z, Mrpl44, Cfl1, Sik1, Usp3, Rapgefl1, Prom1, Tmc8,
Kdm3a, Plekha5, Tamalin, Dusp8, Zfhx4, Lmo2, Rnf208, Pcdhb3, Pla2g4e, Acy1, Grb7, Htr2c, Ilf2, Sorcs1, Kcnip2, Rad51ap1, Gart, Sfxn3, Orai2, Kcnh3, Mef2d, Ptprn2, Carhsp1, Zmym3, Clec16a,
Smarcd3, Sh3glb2, Atg14, Midn, Gpatch11, Dlx5, Kcnn2, Ass1, Sgcz, Rab3gap1, Foxp2, Ngdn, Blcap, Gpr6, Ing2, Bex1, Lamb3, Rpp25l, Grpr, Acbd6, Gabrg3, Gmppb, Cd47, Spats2l, Rxrg,
Taf1c, Mxra8, Pcdhb13, Sec14l3, Slc4a11, Pkp2, Tshz2, Cited2, Gucy1a1, Dpf1, Gpr39, Zp1, Snrnp48, Peak1, Nup50, Higd1a, Cfap54, Cacna1c, Bzw2, Gpr75, Rpusd4, Lin37, Lpl, Pfn1, Epn1,
Dtx3, Cables2, Bmp7, Sox12, Nedd8, Ppp2r1b, Celf5, Ssbp2, Cenpo, Tmem62, Ctxn1, Idh3a, Gdpd5, Cygb, Ano2, Fosb, Dusp6, Egr2, Igf2, Tbc1d20, Ptprm, Slf1, Adck1, Mhrt, Rbck1,
Zbtb38, Hap1, Zdbf2, Cdc25a, Mtx2, Islr, Clic6, Adam23, Rem2, Pak3, Phax, Fanci, Crip2, Cops7b, Lyplal1, Cdk11b, Elob, Rab3gap2, Nkain3, Nipal2, Mrpl21, Scg5, Nr4a3, Tbc1d30, Gxylt1,
Kcnip4, Plpp1, Fam110b, Wnt16, Gdpd3, Hddc2, Camkv, Kctd8, Tfpt, Sdhc, Sdhaf4, Nop58, Klhl8, Lsm2, Clec12a, Pdyn, Six3, Smug1, Dclk3, Magee1, Penk, Pheta1, Myo5b, Gpr25, Necap1,
Myh7, Foxk2, Slc35f1, Gap43, Erich3, Vps45, Dpy19l3, Atf3, Arhgap18, Lamb1, Gon4l, Adora2b, Neo1, Klf5, Cct2, P2ry1, Rit2, Cinp, Hs6st2, Prps1, Arhgap33, Chd9, Nrsn2, Lrrc27, Cd4,
Pkig, Actl6b, Arl5c, Sowaha, Gorasp2, Galnt13, Rspo1, Stau2, Borcs7, Tmem185a, Dnajc7, Dnajb1, Gdap1, St8sia3, Fem1c, Sez6, Sumo1, Rab24, Gask1b, Bex3, Fgf11, Thsd7a, Ankk1, Rfxap, Dnah6,
Cpne2, Wasf1, Nr4a1, Sptb, Mgll, Mpg, Cachd1, Ddn, Mid2, Bcl9l, Dusp14, Ppm1f, Col4a2, Senp2, Fosl2, Rab2a, Rin1, Klc4, Dnai4, Pde1c, Hddc3, Ets2, Zcchc12, Htr2a, Nab2,
Sack1d, Ak6, Necab1, Hif1a, Trappc12, Gpr3, Syt4, Mns1, Rnd3, Scrg1, Dhdh, Pmaip1, Dctn6
